# GPR126 knockdown 96h MCF7

Organism: Homo sapiens
Source: Enrichr library L1000 Kinase and GPCR Perturbations
Set type: genes differentially expressed after knockdown, knockout, mutation or overexpression of the named gene
Resource: https://clue.io/

Up-regulated or higher (300):
ACBD3, ACKR2, ACTR5, ADAMTS13, ADAMTS7, ADAMTSL2, ADGRB2, ADGRE3, ADI1, AHI1, AK2, AKAP8, ALX3, ANKRD12, AP5Z1, ARFGEF2, ARID5A, ASCL3, ASNSD1, ATG10, ATR, AZGP1, B3GALT1, B3GALT4, B4GALNT1,
BET1L, BPY2, BRD8, BTN2A3P, BTRC, C2CD3, C8ORF60, CACFD1, CAMKV, CATSPERB, CATSPERG, CAV2, CBR1, CDADC1, CDK7, CDKN2A-AS1, CEMP1, CEP162, CEP97, CHERP, CHODL, CHRNA6, CILK1, CLDN11, CLDN18,
CLXN, CNOT2, CNOT4, COG2, COPS5, COX5B, CPLANE2, CREBZF, CROCC, CRTAC1, CRYZ, CTAGE1, CTDNEP1, CTIF, CTSF, CXCR2, CYP11B2, CYP2A7, DAGLA, DCTN6, DCUN1D4, DDOST, DDX41, DEF8, DLGAP2,
DLK2, DNAAF8, DOP1A, DYNC2LI1, EDA, EEA1, EIF3M, EMC1, ENTREP2, EPHB1, EPS15L1, ESRRA, EXTL3, FABP6, FAM215A, FAM76A, FER1L4, FKBPL, FN3K, FNDC8, FRMD4A, FRMPD4, FZD7, G6PC2, GALNT7,
GCK, GLRX, GOLGA8G, GPATCH8, GPD1, GPX5, GRIN2C, GRM4, H2AC15, HACL2, HAND2, HDC, HDLBP, HECW1, HEMK1, HFE, HKDC1, HOXB1, HOXD9, HP, HPCAL4, HS6ST1, ID2, IFNA14, IFNA16,
IFT25, IFT88, IGFBP5, IL1RAPL2, INE1, IRF3, KCNA5, KCNB1, KCNB2, KCND3, KCNIP1, KCNJ5, KCNK1, KCNK15, KCNK3, KCNS1, KIF1C, KIR3DX1, KLHDC2, LHX2, LINC00652, LINC02249, LIPA, LIPE, LOC100131825,
LOC100505870, LOC157562, LONRF3, LYPD3, MAML3, MAPK10, MAPK11, MAPKAPK5-AS1, MAPT, MAS1, MC2R, MC5R, MCCC1, MCF2L-AS1, MLH3, MOB3B, MUS81, MYCNOS, MYO3A, MYOZ3, NAA40, NALF1, NDUFA5, NEUROG1, NEUROG2,
NHLH2, NIPBL, NNAT, NOTCH1, NRF1, NTRK3, OCLM, OR1F2P, PAFAH2, PAX7, PCDH12, PCDH17, PCDHA5, PCDHB13, PCDHGA1, PDCD1, PDCD6, PDE4C, PDE5A, PDHX, PFKFB4, PGF, PKNOX2, PLSCR2, PLXNB3,
POU3F2, PPBPP2, PRDM12, PREB, PROP1, PRRG3, PRSS50, PRY, PSG9, PSMD9, PTPRG, PYGM, R3HCC1L, RARB, RBBP4, RBMS3, RBP4, RFX1, RGSL1, RHOBTB2, RIOX2, RNF167, ROGDI, RPAP1, RPL10,
RPL10L, RPL18, RPL41, RPL7, RPS14P3, RPS18, RPS27A, RPS9, RRAD, SCAND2P, SCMH1, SH3BP5, SH3GL1, SIX5, SLC18A1, SLC1A2, SLC1A3, SLC4A5, SLN, SMAD5-AS1, SMIM7, SMPX, SND1, SPEG, SPTBN5,
SRGAP3, SRRT, SSTR3, STC2, STX1A, SYNJ2BP, SYNPO, SYT12, SZT2, TAS2R1, TBC1D1, TBC1D2B, TBCA, TBX4, TBX5, TEX15, TFDP3, TLE5, TM9SF4, TMEM140, TMEM147, TMPRSS11D, TRIL, TRIM29, TRIM48,
TUB, TUBGCP4, TWNK, UBAP2L, UBE2K, UBXN1, VAMP5, VPS45, WDR25, WDR45, WDR70, WIZ, ZFP36, ZFTA, ZFYVE9, ZIC4, ZKSCAN5, ZNF112, ZNF239, ZNF287, ZNF33B, ZNF451, ZNF460, ZNF692, ZNF696

Down-regulated or lower (300):
ABCA7 ACAD10 ACTMAP ACTR2 ADAMTS8 ADCY7 AFF4 AKT1 ALOX12B AMBP ANGPTL2 ANKRD28 AP3B2 AP4S1 APLNR APOBEC3C APPBP2 ARF1 ARHGAP1 ARPP19 ARRB1 ASTN2 ATP6V0B AVL9 BTBD1
BTBD2 C11orf24 CA10 CACYBP CALML4 CASR CBX2 CCAR2 CCDC170 CCKBR CEP55 CHAF1B CHD8 CIITA CLDN3 CLN8 CLOCK CLTC CNOT9 COL18A1 COLGALT1 COX11 CRTAM CTCF CWH43
DCAF11 DCAF17 DCP1A DDX43 DEAF1 DENND1C DGKQ DPY19L1 DSG2 DTYMK E2F4 EAF2 EN2 ENO3 ENOPH1 ENTPD2 ERAL1 ERBB3 EXOC6B EXOG F12 FAABTP FANCC FGF9 FMNL1
FOSL1 FOXD2 FOXJ3 FSCN2 GALR1 GART GGA2 GIN1 GINS4 GJB1 GLG1 GNA14 GOLPH3L GPRIN2 GRIP1 GSPT1 GTF2H1 GTF3C5 GUCY2D H1-1 H4C8 HACD1 HACD3 HBE1 HCRTR1
HDGFL3 HGH1 HNF1A HNRNPU HOXB9 HS3ST1 HS3ST3B1 IARS2 ICAM1 ICMT IFNA10 ILK IMPDH2 INPP5J ITGB5 JADE1 JAK3 JPT2 KAT6A KAT8 KDM1A KIAA0087 KIAA0319L KIDINS220 LARS2
LBR LBX1 LHCGR LIMD1 LIMK1 LOXL2 LPA LPAR2 MALT1 MAMLD1 MAP3K8 MAP6D1 MAST2 MBD3 MCMBP MDH1 MED1 MEN1 MGAT2 MGAT4C MIF MLL4 MNAT1 MOSPD2 MPL
MPZ MRM1 MRPS14 MTCH2 MTHFR MVD MVK NALF2 NAP1L4 NCAM2 NCKIPSD NCOR1 NEFL NEK1 NFX1 NME1 NOL11 NPDC1 NSD3 NSL1 NSUN7 NT5DC2 NTSR1 NUDT11 NUP153
NUP98 OPRM1 PACC1 PAK6 PARD6B PARM1 PATZ1 PDE6G PFAS PGAP4 PHF10 PIN1 PIWIL2 PKP1 PLPPR2 PODXL2 POLDIP3 POLG2 POLR2D POU3F3 PPRC1 PRDM9 PRKCH PRPF38B PSEN1
PUF60 RAB5A RAD54L2 RAE1 RASSF9 RBM38 RC3H2 RECQL4 REL REST RNASEH2B RNF11 RNF139 RNF186 RNF208 RNF34 RNH1 RPIA RPS6KA1 RRAGB RRP8 S1PR2 SARDH SCN7A SEC16A
SEC22B SEC23B SEC31A SEL1L3 SENP6 SEPTIN8 SF3B3 SLC24A2 SLC25A15 SLC26A3 SLC26A6 SLC37A4 SLC44A1 SLC7A11 SLC7A8 SLC9A3 SLF2 SNTB2 SOAT2 SORBS3 SOX1 SPN SPP1 SRF SRM
SRSF6 STMN1 STT3A STX2 SYNJ2 TAF1A TAP1 TBC1D13 TBL1Y TCL6 TEDAR TEX261 TFF1 THNSL1 TIMM50 TIPARP TLK1 TLK2 TMEM50A TMOD3 TNS4 TOR1A TOR3A TP53TG5 TRDMT1
TTC4 TUBB TUBB3 TUBG1 TYRO3 UBA6 UBXN7 UNC45A VOPP1 VPS28 WDR1 WDR4 WDR82 WFS1 WRAP53 YEATS2 ZBTB6 ZC3HAV1 ZNF142 ZNF208 ZNF235 ZNF556 ZNF592 ZNF609 ZSWIM1
